CPC018 MCF7 6H-maprotiline hydrochloride-10.0
Homo sapiens, Enrichr library LINCS L1000 Chem Pert

Set type: genes differentially expressed after treatment with a drug or compound
Resource: https://clue.io/

Up-regulated or higher (60):
ITPR1 EP400 RREB1 CR2 TMT1A HDAC6 CDC20 SLC26A1 CA12 DKFZP434A062 CLPX DTNA DLGAP4 ZNF512B BBIP1 DSG2 GHR PRKCI APOC1 MARS1 TSKU NOTCH1 KCNQ2 CYP2E1 PDK3
DICER1 DTL HAVCR1 CLTA ATXN10 ZNF821 TGFB2 CHRDL1 ZNF83 ABI2 OPRM1 ARHGAP28 DLGAP1 DCAF6 NR0B1 ADH5 CASP6 CLEC16A CLCN7 IDUA RFC5 NR0B2 ACAA2 B9D2 LAMB4
NAXD IGF1R ABL1 CFAP45 BATF CBFA2T2 CEP104 COPZ1 TLCD3A ANAPC13

Down-regulated or lower (17):
ARL4D ATP5MJ BRCA2 CACNA1I CALM1 CBLB CDK10 DHX29 DICER1 GATA3 GTF2E2 HCN2 ITPR2 KRT12 MYO1F ST7 ZSCAN32
